Organism: Homo sapiens
Source: Enrichr library LINCS L1000 Chem Pert
Set type: genes differentially expressed after treatment with a drug or compound
Resource: https://clue.io/

Up-regulated or higher (85):
- ABCC3 (ATP binding cassette subfamily C member 3)
- ACKR3 (atypical chemokine receptor 3)
- ADIRF (adipogenesis regulatory factor)
- ALDH2 (aldehyde dehydrogenase 2 family member)
- ALDOC (aldolase, fructose-bisphosphate C)
- AOC1 (amine oxidase copper containing 1)
- APOD (apolipoprotein D)
- ASS1 (argininosuccinate synthase 1)
- ATF3 (activating transcription factor 3)
- ATP6AP1 (ATPase H+ transporting accessory protein 1)
- BNIP3L (BCL2 interacting protein 3 like)
- CAPN1 (calpain 1)
- CD55 (CD55 molecule (Cromer blood group))
- CDKN1A (cyclin dependent kinase inhibitor 1A)
- CFB (complement factor B)
- CFD (complement factor D)
- CHAC1 (ChaC glutathione specific gamma-glutamylcyclotransferase 1)
- COL6A1 (collagen type VI alpha 1 chain)
- DDB2 (damage specific DNA binding protein 2)
- DEFB1 (defensin beta 1)
- DNAJB2 (DnaJ heat shock protein family (Hsp40) member B2)
- DNAJC6 (DnaJ heat shock protein family (Hsp40) member C6)
- DSP (desmoplakin)
- DUSP10 (dual specificity phosphatase 10)
- EPS8L2 (EPS8 signaling adaptor L2)
- FABP4 (fatty acid binding protein 4)
- FBLN1 (fibulin 1)
- FDXR (ferredoxin reductase)
- GAS6 (growth arrest specific 6)
- GRN (granulin precursor)
- GSN (gelsolin)
- GSTM3 (glutathione S-transferase mu 3)
- H1-2 (H1.2 linker histone, cluster member)
- H2AC6 (H2A clustered histone 6)
- H2BC12 (H2B clustered histone 12)
- H2BC5 (H2B clustered histone 5)
- HGF (hepatocyte growth factor)
- HLA-B (major histocompatibility complex, class I, B)
- IFI27 (interferon alpha inducible protein 27)
- IFIT1 (interferon induced protein with tetratricopeptide repeats 1)
- IL1B (interleukin 1 beta)
- IL1R1 (interleukin 1 receptor type 1)
- ISG15 (ISG15 ubiquitin like modifier)
- ITGB4 (integrin subunit beta 4)
- JUP (junction plakoglobin)
- KRT14 (keratin 14)
- KRT6A (keratin 6A)
- LDOC1 (LDOC1 regulator of NFKB signaling)
- LYPD3 (LY6/PLAUR domain containing 3)
- MAF (MAF bZIP transcription factor)
- MME (membrane metalloendopeptidase)
- MTSS1 (MTSS I-BAR domain containing 1)
- MUC1 (mucin 1, cell surface associated)
- MXRA5 (matrix remodeling associated 5)
- OPTN (optineurin)
- P4HTM (prolyl 4-hydroxylase, transmembrane)
- PDGFRA (platelet derived growth factor receptor alpha)
- PEX11A (peroxisomal biogenesis factor 11 alpha)
- PINK1 (PTEN induced kinase 1)
- PRAF2 (PRA1 domain family member 2)
- PTGS1 (prostaglandin-endoperoxide synthase 1)
- RNASET2 (ribonuclease T2)
- S100A14 (S100 calcium binding protein A14)
- S100A4 (S100 calcium binding protein A4)
- SFN (stratifin)
- SLC16A3 (solute carrier family 16 member 3)
- SLC1A1 (solute carrier family 1 member 1)
- SLC67A1 (solute carrier family 67 member 1)
- SNAI2 (snail family transcriptional repressor 2)
- SPATA20 (spermatogenesis associated 20)
- SRPX (sushi repeat containing protein X-linked)
- STC1 (stanniocalcin 1)
- STC2 (stanniocalcin 2)
- TBX3 (T-box transcription factor 3)
- TFAP2A (transcription factor AP-2 alpha)
- TFPI (tissue factor pathway inhibitor)
- TFPI2 (tissue factor pathway inhibitor 2)
- TNFRSF10B (TNF receptor superfamily member 10b)
- TP53I3 (tumor protein p53 inducible protein 3)
- TRIM22 (tripartite motif containing 22)
- TRIM29 (tripartite motif containing 29)
- VTCN1 (V-set domain containing T cell activation inhibitor 1)
- VWA5A (von Willebrand factor A domain containing 5A)
- WDR45 (WD repeat domain 45)
- YPEL5 (yippee like 5)

Down-regulated or lower (118):
- ACSL1 (acyl-CoA synthetase long chain family member 1)
- ANP32B (acidic nuclear phosphoprotein 32 family member B)
- ANP32E (acidic nuclear phosphoprotein 32 family member E)
- ASF1B (anti-silencing function 1B histone chaperone)
- ASPM (assembly factor for spindle microtubules)
- ATAD2 (ATPase family AAA domain containing 2)
- AURKA (aurora kinase A)
- AURKB (aurora kinase B)
- AUTS2 (activator of transcription and developmental regulator AUTS2)
- BIRC5 (baculoviral IAP repeat containing 5)
- BUB1 (BUB1 mitotic checkpoint serine/threonine kinase)
- CA2 (carbonic anhydrase 2)
- CALD1 (caldesmon 1)
- CCNA2 (cyclin A2)
- CCNB1 (cyclin B1)
- CCNB2 (cyclin B2)
- CCNE2 (cyclin E2)
- CCNF (cyclin F)
- CDC20 (cell division cycle 20)
- CDC25A (cell division cycle 25A)
- CDC45 (cell division cycle 45)
- CDC6 (cell division cycle 6)
- CDCA3 (cell division cycle associated 3)
- CDCA8 (cell division cycle associated 8)
- CDK1 (cyclin dependent kinase 1)
- CDKN3 (cyclin dependent kinase inhibitor 3)
- CENPA (centromere protein A)
- CENPF (centromere protein F)
- CENPN (centromere protein N)
- CENPU (centromere protein U)
- CEP55 (centrosomal protein 55)
- CKS2 (CDC28 protein kinase regulatory subunit 2)
- CSE1L (chromosome segregation 1 like)
- DBF4 (DBF4-CDC7 kinase regulatory subunit)
- DEPDC1 (DEP domain containing 1)
- DHFR (dihydrofolate reductase)
- DLGAP5 (DLG associated protein 5)
- DONSON (DNA replication fork stabilization factor DONSON)
- DTL (denticleless E3 ubiquitin protein ligase adapter)
- ENPP2 (ectonucleotide pyrophosphatase/phosphodiesterase 2)
- EXO1 (exonuclease 1)
- EXOSC2 (exosome component 2)
- EZH2 (enhancer of zeste 2 polycomb repressive complex 2 subunit)
- FANCI (FA complementation group I)
- FEN1 (flap structure-specific endonuclease 1)
- FOXM1 (forkhead box M1)
- GAL (galanin and GMAP prepropeptide)
- GGCT (gamma-glutamylcyclotransferase)
- GINS1 (GINS complex subunit 1)
- GINS2 (GINS complex subunit 2)
- GTSE1 (G2 and S-phase expressed 1)
- H2AZ2 (H2A.Z variant histone 2)
- HJURP (Holliday junction recognition protein)
- HMGB2 (high mobility group box 2)
- HMMR (hyaluronan mediated motility receptor)
- JMJD6 (jumonji domain containing 6, arginine demethylase and lysine hydroxylase)
- KIF14 (kinesin family member 14)
- KIF18B (kinesin family member 18B)
- KIF20A (kinesin family member 20A)
- KIF23 (kinesin family member 23)
- KIF4A (kinesin family member 4A)
- LBR (lamin B receptor)
- LMNB1 (lamin B1)
- LMNB2 (lamin B2)
- LSM5 (LSM5 homolog, U6 small nuclear RNA and mRNA degradation associated)
- LTF (lactotransferrin)
- MAD2L1 (mitotic arrest deficient 2 like 1)
- MCM10 (minichromosome maintenance 10 replication initiation factor)
- MCM3 (minichromosome maintenance complex component 3)
- MCM4 (minichromosome maintenance complex component 4)
- MCM7 (minichromosome maintenance complex component 7)
- MELK (maternal embryonic leucine zipper kinase)
- MKI67 (marker of proliferation Ki-67)
- MYBL2 (MYB proto-oncogene like 2)
- NCAPG (non-SMC condensin I complex subunit G)
- NCAPG2 (non-SMC condensin II complex subunit G2)
- NDC80 (NDC80 kinetochore complex component)
- NEK2 (NIMA related kinase 2)
- NPY (neuropeptide Y)
- NRGN (neurogranin)
- NUSAP1 (nucleolar and spindle associated protein 1)
- OIP5 (Opa interacting protein 5)
- PBK (PDZ binding kinase)
- PCLAF (PCNA clamp associated factor)
- PDLIM3 (PDZ and LIM domain 3)
- PDLIM5 (PDZ and LIM domain 5)
- PHGDH (phosphoglycerate dehydrogenase)
- PIMREG (PICALM interacting mitotic regulator)
- PLK1 (polo like kinase 1)
- PMP22 (peripheral myelin protein 22)
- POLE2 (DNA polymerase epsilon 2, accessory subunit)
- POLR3K (RNA polymerase III subunit K)
- PRC1 (protein regulator of cytokinesis 1)
- PSAT1 (phosphoserine aminotransferase 1)
- PTTG1 (PTTG1 regulator of sister chromatid separation, securin)
- RACGAP1 (Rac GTPase activating protein 1)
- RFC2 (replication factor C subunit 2)
- RFC3 (replication factor C subunit 3)
- RRM1 (ribonucleotide reductase catalytic subunit M1)
- RRM2 (ribonucleotide reductase regulatory subunit M2)
- SAP30 (Sin3A associated protein 30)
- SHCBP1 (SHC binding and spindle associated 1)
- SKP2 (S-phase kinase associated protein 2)
- SMC4 (structural maintenance of chromosomes 4)
- SNAP25 (synaptosome associated protein 25)
- SPC25 (SPC25 component of NDC80 kinetochore complex)
- SPDL1 (spindle apparatus coiled-coil protein 1)
- SUV39H1 (SUV39H1 histone lysine methyltransferase)
- TACC3 (transforming acidic coiled-coil containing protein 3)
- TMPO (thymopoietin)
- TOP2A (DNA topoisomerase II alpha)
- TPX2 (TPX2 microtubule nucleation factor)
- TRIP13 (thyroid hormone receptor interactor 13)
- TTK (TTK protein kinase)
- UBE2S (ubiquitin conjugating enzyme E2 S)
- USP1 (ubiquitin specific peptidase 1)
- YKT6 (YKT6 vesicular SNARE protein)
- ZWILCH (zwilch kinetochore protein)

Set: LJP006 MCF10A 24H-mitoxantrone-10
